# Irinotecan_Hs 766T

Organism: Homo sapiens
Source: Harmonizome dataset Tahoe Therapeutics Tahoe 100M Perturbation Atlas
Set type: drug perturbation
Association: gene-drug perturbation associations by differential expression of gene following drug perturbation
Measurement: gene expression by RNA-seq

Irinotecan perturbation in Hs 766T cell line (Tahoe Therapeutics)

Increased expression (100):
LMO7, MBNL2, CD44, NFATC2, ESYT2, PDE4D, ASPH, NDRG1, RICTOR, MBNL1, DIAPH3, MYOF, FNDC3B, DST, ANKRD28, EZR, TRIO, MEF2A, ITGA6, PTK2, DOK5, MSN, PCCA, POTEF, DPYD,
MKI67, ANXA1, TBC1D5, NRG1, ASAP2, JMJD1C, KCNK1, RFX2, APLP2, MACF1, TGM2, LNPEP, CDC42BPA, BARX2, TXNIP, FNIP1, ASH1L, CDKN2A, AOPEP, AKAP9, SMYD3, ARRDC3, VPS13B, TPX2, DOCK5,
ARHGAP21, SYNE2, PDS5B, FAF1, HELLS, SIK3, ANO6, KTN1, LRRC8C, NSMCE2, FAM107B, ITPRID2, CMIP, TRIP12, ZNF292, EXOC4, RFX3, KIF16B, SLC7A11, FRMD6, SMAD3, LGR4, LPP, PPFIBP1, MAML2,
ATAD2, CEP170, PTEN, EEF1A1, HIVEP2, SETD5, CENPF, XPO1, POLA1, PICALM, PRELID2, TXNRD1, SPINK5, TNRC6A, SLC12A2, SLTM, ATXN1, TTC28, CRIM1, DPY19L1, P4HA1, TEAD1, CENPP, ANLN, LRBA

Decreased expression (100):
TIMP3 CD55 HSPA5 PHLDB2 ABI3BP AHNAK STC1 TPT1 MTSS1 SCD CDH11 TMSB4X ST3GAL6 LAMC2 THBD ALCAM EPB41L1 FLNB VCL CAVIN1 HLA-B ATP1B1 RCOR1 RPS21 GNB1
LOC112694756 HSPG2 HLA-E RPS24 CLIC4 NRIP1 RPL26 PALLD PDLIM5 PARP14 ZNFX1 RABGEF1 H1-0 HM13 ACTG1 RRBP1 ARL6IP1 ANO1 SQSTM1 IFI6 SOD2 EGR1 ZEB1 RPL12 GNAS
IL1RAPL1 ARF1 NAMPT CD9 CBFA2T2 SAMD9 TMSB10 LDLR SQLE IGF2 PGK1 ITGA3 PODXL INTS6 ABTB2 WNT2B RPL34 ANXA2 LAMA5 HSP90B1 ARPC2 F3 IFITM1 PRPF6 NAV2
CAPN2 LUZP1 LDHA HELZ2 RPL36A TNS3 BCL2L1 MARCKS BZW1 ZMYND8 RPL35A MIDN RPS8 S100A10 PLEC B2M HDLBP ACTN4 ATP2B4 CLDN1 EIF1 ERGIC1 KLF6 RPS6 WARS1
